Organism: Homo sapiens
Source: Harmonizome dataset NIBR DRUG-seq U2OS MoA Box Gene Expression Profiles
Set type: drug perturbation
Association: gene-drug perturbation associations by differential expression of gene following drug perturbation
Measurement: gene expression by RNA-seq

Increased expression (7):
MYL6, NPC2, TRAP1, UFD1, RPS3, IL34, ERVW-1

Decreased expression (1):
MED10

Gene set: BB-14-KA05_0.01uM
Dose=0.01uM, Droxidopa, Norepinephrine Precursors targeting ADRA1D, ADRA1B, ADRA2A, ADRA2B, ADRA2C, ADRB1, ADRB2, ADRB3 (Novartis, 92974)
Link: https://pubchem.ncbi.nlm.nih.gov/compound/92974
